Organism: Homo sapiens
Source: Enrichr library LINCS L1000 Chem Pert
Set type: genes differentially expressed after treatment with a drug or compound
Resource: https://clue.io/

Up-regulated or higher (10):
ARHGAP33, ADCY9, ARHGAP35, GABBR2, SEC63, KIF22, EN1, TOX4, NVL, MYC

Down-regulated or lower (14):
ACAA2, ADAM17, CAPG, CCND1, COPZ1, DPF2, ENDOU, IL6ST, LPAL2, MMP1, MTERF3, P2RY2, PPP1R14B, SLC5A6

Gene set: CPC003 PC3 24H-tramadol hydrochloride-10.0
